# FERMT1

Organism: Homo sapiens
Source: CM4AI KOLF21J CRISPRi Gene Perturbation Atlas, Harmonizome

Up-regulated genes (235):
SVOP, ARHGDIB, IGIP, LRCH4, SLC26A4, DMRTB1, CD1D, SPX, CCDC148, NFIX, C11orf16, DDN, RASIP1, LMOD3, LAMA2, C5orf46, SLC7A4, PRR29, ANGPTL8, MAPK11, ADAR, BTNL9, LY96, ZNF286A, TMEM95,
CDK2AP2, BSX, TCEANC, LOXHD1, SERPINB2, NPIPA8, FRMD3, CACNA1F, REEP2, CRIP1, CCT6B, PASD1, RNF227, IZUMO3, CHRM1, CCN3, DPM1, NPSR1, MYOM3, PDK4, OR2AE1, VAMP2, ESPNL, ZNF324B, CLNK,
CD164, MAS1, C11orf87, NUPR1, GJC2, PCDHB14, C3orf49, OLIG3, NMT2, UCN3, TREML2, ASCL1, CALML6, NKX6-2, TMEM33, ENDOU, PRRX1, CSTA, C9orf152, SYCP2, BRDT, ITGAD, SLC4A1, SLX1A, NEURL3,
COXFA4L3, RBPJL, CSNK2A3, SSBP2, IL21R, SMUG1, KCNV1, SCAMP5, TIGD2, FAM240C, FGFBP1, IBSP, PRM1, CRYGS, AQP9, AKAP14, COLQ, XKRX, C10orf105, SPATA31E1, FAM163A, PGAP2, NAT16, ISL2, GJB1,
PNOC, GOT1L1, PRB4, SLC28A2, COX6A2, PROZ, CIBAR2, MS4A4E, VWA5B2, C1orf105, PKDREJ, DLK2, ZNF530, SCARF2, ZNF852, MKRN3, PLVAP, WTAP, FNDC9, OR4M2, CYP2C8, PABPC1L2B, GNA15, PRELP, OR56A4,
NUDT19, OLIG1, RGMA, SLC16A3, JAML, TBX22, SCIMP, FTSJ3, CALCA, SERPINE3, KCTD14, TMEM191C, ANKRD22, ADAM7, MYF6, ITK, TP63, CYP4Z1, HLA-F, ATP6V0D2, MOV10L1, HIC1, C1QL1, HLF, ASB4,
TNNI1, ZNF420, TBC1D3L, UQCC6, SH2D6, DLEU7, FUT9, MSLN, APOBEC3A, ABCA10, BTNL2, CCN6, CCAR1, NXPE1, ZBTB5, SLC5A11, PAGE4, ZIC2, CD33, SERPINA12, MUC6, FAM237B, CCDC39, DDX53, CSAG3,
C2orf80, ARHGAP36, PTPRQ, CHRND, PSKH2, ANKRD34A, SCPPPQ1, DUS3L, OLAH, DUOX2, OSR1, KCNK9, CLEC4D, TOPORS, SLC9C2, MUC20, FOXN4, NMUR1, IL37, STKLD1, LMAN2, OGDHL, KCNRG, GPR68, LDHD,
NLRP9, SPHK1, RNF8, MAP3K7CL, SLC10A5, FAM3C, CFAP276, NOTCH2NLR, TBXT, APOBEC1, MYCBP2, APLP2, CD86, REEP5, GNG8, LRRIQ4, COL6A5, PRKCZ, AKR1B10, TMEM45B, OSTN, PDYN, CLK3, GMFB, FSHR,
CHRM5, ATP9A, LOXL4, HELZ, TDRD10, LEFTY1, CRH, GRXCR2, DAO, RNF181
